Organism: Homo sapiens
Source: Enrichr library Sciplex Drug Perturbation Signatures 2025
Set type: genes differentially expressed after treatment with a drug or compound
Resource: https://jaspar.elixir.no/

Up-regulated or higher (497):
CTSD, KDM5B, BARD1, CLTC, NCAPG2, TRIM37, UBR4, IQCN, P4HB, ANKRD17, TMEM116, NUP62, RETREG3, PSMD4, RAB11FIP1, ASXL2, NT5C3A, GRHL2, BSG, EEIG2, CD58, KMT2A, CCNY, RERE, CFAP161,
ATL2, PSME4, HERC4, MYO6, MEAF6, PSMC3, ECHS1, TXNDC15, INCENP, ESR1, COBL, MAP2K7, ATP6AP2, PLOD2, KPNB1, ATG9A, PHLPP2, VGLL4, CNNM4, KLHL20, SPIDR, RNF24, TBL1XR1, PHACTR4, PARD6B,
GTF2F2, SNX29, MACO1, NRG3, GCLC, MICU2, SQSTM1, TOB2, ZNF367, LDLR, TRNAU1AP, NUP153, VPS45, ZBTB10, YWHAZ, ADAMTS19, FOXK2, RABGAP1L, SIN3A, KMT2E, DPM1, YES1, RBMX, DHCR7, RGS6,
DLGAP3, SETD2, XBP1, MTCL2, ARRDC1, H1-10, CRADD, FAF1, GPR137C, ATRX, DAG1, RBM15, GMDS, DYNC1LI2, ITSN2, CCT7, ARHGAP32, SORT1, KIAA0825, RALA, XKR6, KHDC4, TOP2B, AMZ1, VAC14,
FUT8, KSR1, MBNL1, RNF149, ARHGAP24, ABL2, CST3, RCOR1, SLC6A4, ITSN1, TMSB10, AFTPH, MTCH2, CCNG1, GIPC1, KANSL1, PRPSAP2, MBTD1, SCMH1, MAGI3, PLCH1, FCSK, DHTKD1, ANKRD27, PDCD4,
N4BP2L2, RPRD1A, ERRFI1, TENT4A, SPATS2, PDIA6, PTMS, HOMER1, TBC1D9B, ELF3, SLC25A24, ENTPD4, LTBP1, ATP6V0B, HDAC9, UBQLN1, ERBB4, MTMR14, TPM4, UACA, STK38, CLPTM1, RARA, USP15, TBC1D2B,
BCAS3, HNRNPD, DLG1, UQCRH, GPC6, WBP2, TM9SF4, ESYT2, U2AF1, KIF27, EVPL, HAGH, GRIK5, DPYSL2, SS18L1, CLASP2, JMY, TSC22D2, UBE2K, NFAT5, TNFRSF11B, KPNA2, CACNA1C, SLC2A1, CEMIP2,
SNTB2, MDM2, AATF, ELF2, XPR1, TBCE, SNX2, SPINT2, DIAPH2, CRK, KMT2C, ATP6V0E1, PPP1R13B, EPG5, H2AC6, HDAC4, RHPN2, PCDHB16, STAT3, PILRB, YWHAG, PDZRN3, AFF1, CAPRIN1, POC1B,
LUC7L, HNRNPUL1, SLC6A14, PIAS1, ELOF1, RHOBTB3, CDON, LGALS12, SLC5A6, MAX, KAZN, ALG8, LARGE1, TMEM164, LLGL2, SYNGR2, BICDL2, FAM222B, MYL12B, HSPB1, DNAJB6, UGDH, TMEM132A, S100A10, MAP3K1,
NUP188, CGN, NPY1R, ENAH, MSI2, CLDN3, CEP350, RAB1B, ST6GALNAC2, SRPK2, KRT18, GNB1, SGMS1, FLNB, OTUD7A, ASTN2, PRUNE1, RASSF8, ZCCHC2, SPOPL, PRC1, MPP2, LRRFIP2, ACSL3, ZFYVE16,
LMBR1, TOB1, PTPRG, NUP88, JAK1, PPDPF, APOLD1, PRSS8, GPBP1L1, YY1, SENP5, OSGIN2, CTSB, UBE2G2, RABAC1, TEAD1, PIGN, MMP16, BACE1, ENOPH1, BMPR2, CERS6, PPP2R2A, PPP1R12A, WDR59,
CTDSPL2, KRT13, GAB2, FZD6, NETO2, RB1, NINL, OLA1, PPP6R3, MROH1, MACF1, LAMP2, SPRED2, TUBD1, SPC24, TUBA1A, ARF4, STX8, VPS9D1, LYPD6, MED12L, CHST12, PHF21A, NAT8, SDC4,
ZNF107, RARS2, IPMK, CLIP1, ZFP36L1, NOS1AP, ARHGEF28, SLC25A2, NINJ1, ZMIZ2, PKNOX1, UBE2L3, NCOA3, DNM3, PIK3C2A, VAV3, CHKA, SLC35A3, PUF60, JMJD1C, UBE2R2, CCNC, EXOC6B, EDA, TESK2,
SIPA1L3, TMEM87A, DHX9, CYB561, AAK1, PDE6D, SAMD8, HIF1A, ARIH2, UBR3, ITPR2, SLC25A25, WEE1, PTBP3, ANAPC11, NUDCD3, ZHX3, GORASP2, ING5, ABHD2, MAP3K3, SCD, UGCG, LONRF2, NUBP2,
AUP1, SLC30A9, SLC19A2, BAZ2B, PAXBP1, KRT8, PCSK7, QRICH1, KIDINS220, ABHD18, NUCKS1, BCAT2, LTAP1, DNMBP, HS6ST3, NMD3, CLU, ASF1B, TRA2A, USP32, GFRA1, PTPRA, ACOT7, TANC2, IRAK1,
ARHGAP35, RBM6, SLC9A1, RCC1L, CNKSR3, RHOB, WNK1, CYSTM1, CMTM6, TMEM168, THSD4, PTGES3, TMEM135, STARD10, DHRS7B, NBEAL1, CSNK1G3, MYH14, EPS15, TRIP12, SGO1, GLO1, HSPH1, EP400, FRMD6,
FOXO3, RAD54L2, KLHL24, GFOD1, TSPAN15, BMPR1A, LOC112694756, LURAP1L, INSIG1, LRP10, TSC2, MKI67, CBR4, PCNT, ATM, CUX1, EPCAM, MAML3, ZNRF1, ACP6, CCSER1, ASCC1, WDR70, ACLY, ABCC5,
ITPKC, CYB5B, GINS1, SREBF2, PPP4C, MBOAT1, SLC39A7, GATAD2B, TAF3, EIF4G3, SLC44A2, GSPT1, ZFHX3, CPSF6, SMG6, UBE2H, ASH1L, ATP5F1B, SLC27A4, VEZF1, IGFBP5, SPPL2A, KCTD20, DDX17, DDAH1,
TMPRSS4, PRKAA1, PRPF40A, QSER1, MAST2, H2BC5, VTI1A, YY1AP1, KAT6A, N4BP2, PPM1D, TPX2, TFAP2C, LGALS3, NDUFS1, CAMK2D, UBTD2, AFF4, SLC1A5, FHIP1A, DCBLD2, RET, ATXN2, APPBP2, HSPA8,
NHSL1, PPP2CB, HIBCH, CD63, CADM1, ECHDC2, GTF2I, TNRC18, SCARB1, CA12, GIGYF2, DCPH1, PLCXD3, ZFYVE1, GPX3, RDH11, AK3, AP4E1, RHOD, UBC, EEIG1, RDX

Down-regulated or lower (498):
SERPINA3, SYTL2, PRLR, RPL15, BCL2, HDLBP, ENOSF1, ACTG1, ISG15, TIAM2, ATP11A, RBM39, ZNF652, RPL18, RXRA, TTC28, LIN9, ELP2, IVD, TFF1, DPYD, MARCHF6, TPD52L1, ZER1, HIPK2,
NCOA2, NF1, PCBP2, XPO7, HSP90B1, TRAF3, INTS2, SLCO3A1, ENSA, BPTF, FXYD3, PHACTR2, OSBPL1A, CDYL, PDS5A, BCAS1, ST3GAL1, KYNU, EIF5AL1, SYT1, DAAM1, ZC3H14, RPL27, MKLN1, LNPEP,
SLC7A1, RPS16, RAD23A, VAV2, NR6A1, IQANK1, PRKCSH, ZC3HAV1, ZMYND8, RPS19, CCDC6, DNPEP, DIP2C, RTF1, SERBP1, DDOST, TRIM25, ELK4, GNAQ, MYL12A, LRMDA, DPY19L4, SLTM, RPS2, CORO1B,
ORAI2, RPS12, SLC7A2, SLC39A9, TUG1, HMCN1, H3-3B, HNRNPR, DCAF7, ARL15, UBE2G1, RPL10A, RPS21, NECAB1, TJP1, SGCG, CDPF1, CCND1, SCUBE2, SMURF1, GAPDH, POTEF, RPL26, RSL1D1, HNRNPA1,
HMGB1, MYL6, ENO1, OGA, SNX4, RPLP2, PRICKLE2, KDM3B, MASTL, P4HA1, MED13L, ABCC3, SETX, RPL6, MAPK1IP1L, CHURC1, DNAH14, NPNT, DYNC2I2, LRRFIP1, PHF14, PSMD6, CYRIB, RPL32, SUMF1,
ANKFY1, HDGFL3, DSTYK, GNPDA1, PLCB4, SBF2, BST2, PATJ, TUBGCP2, SNX5, IFI6, TAX1BP1, KTN1, TMBIM6, HIVEP3, LRSAM1, NUP210, RPL3, PPM1E, GOLGB1, MYO1E, ATP9B, SLC4A7, RNGTT, SCARB2,
UVRAG, ZNF91, CPT1A, RBBP6, CMSS1, PLXNA4, PSPC1, ZNF292, RPL19, KIAA1671, RPS28, GLCCI1, RPLP0, FBXL20, PCCA, RABGAP1, RORA, AGR2, LARP1B, TMEM150C, POLA1, ATP9A, RNASE1, HSPA9, MTPN,
MAP3K20, AKAP9, RPL31, CLTA, COX8A, MTA3, SEC31A, KDELR1, RPS7, ADGRG6, SKIL, PPP3CA, GLG1, RPS14, NAP1L1, FOXA1, NVL, ADAR, BCAS4, IMMP2L, MYO5A, MTHFD1L, DDX6, NRP1, GMPS,
SET, LSM14A, USP43, NCAM2, SLC39A6, KIF13A, MCCC1, ARPC5L, ATXN7L1, GALNT10, EIF2S1, TECPR2, ATAD2B, TPT1, RPL21, DCAF5, KPNA1, ARF3, SMURF2, RANBP17, YWHAE, ERC2, RPL11, UBR5, SYNE2,
DST, DNAJC22, GPATCH8, BABAM2, TPM3, SPTAN1, UTRN, LAPTM4A, ATP2C2, AKAP13, EIF2AK2, HS3ST3A1, NRIP1, TRIM56, WDR1, FNBP1, PPP2R5C, AKAP11, ANK3, KRT80, TPD52L2, TRIO, MACC1, NIPSNAP1, HSP90AA1,
AP2M1, FAM120A, ACAP2, CCDC170, SULF2, PTTG1IP, SLC38A1, RPL29, THOC2, ADCY1, WBP1L, FRS2, PITPNC1, PTPN4, ZNF217, EIF3E, SUCLG2, CSDE1, TRIM27, RPS8, PSME1, TEX10, SEPTIN9, LGALS3BP, HEATR6,
STK4, RPS17, GAPVD1, DSCAM, EFR3A, BTBD9, FTSJ3, GPS1, CUEDC1, CREBBP, PARP6, GALC, PPFIA1, ARB2A, TENM3, RAB3GAP2, FYCO1, ATP2B4, ITGB6, RPL7A, AMMECR1, UTP20, RNF4, MAP4, ZBTB37,
ZXDC, EEF2, ALMS1, BOD1L1, CDCA5, VSIG10, CTNND2, PCDH7, EIF4B, NPM1, OGDH, SCD5, NSMCE2, APBB2, PUS7, KDM2B, PAPSS2, PRR11, TASOR2, MYO5C, TNPO3, MYOF, LARP4B, TAF15, PRKCE,
RPL37, RPL35, EHMT1, DNAJC5, NOP53, SMARCC2, POLR2L, RPL4, NUDT3, CHD4, PLEKHH1, FBXW2, THOC7, ITGB4, BCL9L, ANP32B, SMYD3, RAB31, MRPS34, GTF2IRD1, SLC44A1, MALRD1, RPLP1, PFKFB3, RPS6,
PLPP3, CSNK1A1, NOL8, CAMK1D, RBM14-RBM4, NR2F2, SND1, XPO6, CACNG4, SIPA1L1, SHANK2, CSAD, PDIA3, IFNAR1, PTGES2, ASAP1, FOXP1, FMN1, DYNLL2, BMP7, HNRNPM, RBM3, CMIP, DGKH, CALCR,
GSE1, EVL, ADNP, DDX5, TBC1D9, IGF1R, VPS72, PABPC1, USO1, CALM1, RPL30, SMC4, DNAAF9, RPL8, LDLRAD4, ARID5B, SIL1, DOP1B, PLEC, RPL7, LYPLA1, NHP2, SFT2D2, PCLAF, RPS3,
PBX3, SYAP1, RTN4RL1, OSBPL2, PPIP5K2, SAMD4A, RPS20, WIPF1, SVIL, CDK13, RPL23A, RPS9, TATDN1, NCBP1, RAD51C, JARID2, SETD3, UBTF, PCBD2, DDX56, IQGAP1, RPL12, COL4A5, POGZ, EIF3A,
SETBP1, CDC73, ROCK2, DDX54, UIMC1, FAU, ARSG, TMEM178B, TNPO1, SEZ6L2, WARS1, MTHFD1, NOP56, DTNA, RACK1, GREB1, NT5C2, TMOD3, METTL15, NAA35, NUFIP2, IFI27, OSBPL8, USP37, MIA3,
CPA6, ST3GAL3, OSBPL10, LATS2, RMDN1, INPP4B, COA1, EPHA4, MRPS18B, PRKDC, PISD, SCRN1, SQLE, RABL6, SPTSSB, CELF1, MPHOSPH9, SYCP2, PTMA, LYPD6B, ETF1, BAZ1A, MED13, PIP5K1A, SETDB1,
PTPRJ, PFN1, CANX, BRCA2, CSNK2A2, CDC42BPB, ARL8B, ACTR2, PLEKHA6, ADD1, THEM4, MRPL13, SERPINA2, ANKIB1, RPS29, GATAD2A, ZBTB7A, HACD2, BRIP1, SUPT16H, PTPN3, ZKSCAN1, TRIM24

Set: MCF7 PCI-34051 10NM 24H
